Organism: Homo sapiens
Source: Enrichr library LINCS L1000 Chem Pert
Set type: genes differentially expressed after treatment with a drug or compound
Resource: https://clue.io/

Up-regulated or higher (169):
ABHD2, ACTL8, AFM, AGK, AK2, AKAP8, AKR1A1, ALDH3B1, ANGPT2, ANXA2P1, ANXA2P2, AP2S1, APEH, APMAP, APOA1, ARFRP1, ARG2, ARHGAP11A, ARID1A, ARID4B, ARL2BP, ARPC4, ASMT, ATG3, ATP2A3,
ATP6V1E1, AURKA, B3GALT2, B9D2, BAHCC1, BCL2L1, BDH1, BEND5, BIRC5, BLVRB, BTN3A3, CACNB1, CALU, CANT1, CAPZA2, CD40, CDC14B, CEACAM1, CEP135, CGGBP1, CHCHD7, CIDEC, CLEC4A, CLN5, CLN8,
CLPB, CLPP, COPS7A, CPSF1, CRB1, CREBZF, CRK, CTRB2, CYP2A7, CYP3A43, DCTD, DCUN1D4, DDX27, DHRS7, DKK3, DLG1, DNAH9, DNAJA2, DPM3, DTNA, DUSP3, EDA2R, EED, ELK1, ELL,
ENPP1, EPB41L1, ERAP1, ERBIN, FAM184A, FAM234B, FEZ2, FN1, FOXD2, GABBR2, GAPDH, GCAT, GINS2, GRK5, GRM8, HAVCR1, HDGFL3, HERPUD1, HFE, HIGD1B, HLA-DRA, HNRNPH2, HSPA8, HYMAI, IER3IP1,
IFNA2, IL1R1, ILF3, ITFG2, ITGA2B, ITGAX, ITGB5, JAK2, KCNB1, KCNC3, KCNF1, KCNJ5, KCNS3, KLHDC8A, KRT5, L1CAM, LFNG, LPCAT4, MBNL2, MEAK7, MIS18A, MRM1, MSX1, NABP2, NISCH,
NOC2L, NOX4, NPEPL1, NQO2, NTRK2, PAIP1, PAN2, PGM5, PIK3C3, POU3F3, PPARD, PRDX3, PROS1, PRRC2C, PSMD9, RAB3GAP2, RASGRF1, RENBP, RFPL2, RFXANK, RGS5, RPAP1, RPL10L, RREB1, RXYLT1,
S100A13, SLC3A2, SOX11, SPAG4, ST6GAL1, SYK, TMEM230, TMT1A, TSKU, UBTD1, USP6NL, VAT1, WIPF2, WNT7A, WSB2, XBP1, YWHAE, ZBTB35, ZKSCAN5

Down-regulated or lower (115):
ABCA6, ABCF2, ACAA2, ACVR1, ADAP2, ADGRE5, ADH1B, AKAP9, ANGEL2, ANKRA2, AP4E1, APOC4, APOD, ARID4B, ASGR2, ASH1L, ASS1, ATRAID, BCKDK, BRCA2, BRD4, BTD, C1GALT1, CA14, CADM3,
CALY, CAPN9, CAPRIN1, CCL17, CDKN1A, CDKN2D, CEP43, CILP, CLDN18, CLDND1, CNPPD1, COL11A2, COX16, CRCP, CRELD1, CRIPT, CTSE, CYLD, DBP, DDR1, DIO3, DKFZP434A062, DOCK9, DPT, DSG2,
DYNLT3, E2F1, EAF2, EMP1, ERAL1, EVA1B, FABP6, FAM120A, FASTKD1, FBP2, FOXC2, FOXM1, GATA3, GRIN1, HNRNPL, HS3ST3A1, ID4, IDUA, IGF1R, INF2, ING1, INO80B, INVS, ITPK1, JADE2,
JMJD7, JPT2, KCND3, KIAA0894, KLF2, KLHL21, LINC00574, LMO4, METRN, MVB12B, MYCBP2, NALF2, NOP14-AS1, NPBWR2, NR2F6, NRF1, PDGFRA, PPWD1, PRDX6, PSMD8, PTCD1, PTGDR, RAB15, RADX, RBM15B,
RNF34, RNMT, SHC1, SLC19A4P, SLC25A16, SMYD3, SNHG32, TADA3, TALDO1, TANC2, TCAF1, TDRD3, TMEM109, TRIM13, ZNF821

Gene list: CPC015 ASC 24H-thiocolchicoside-10.0
